Set: PRDX1
Species: Homo sapiens
Database: Harmonizome dataset LINCS L1000 CMAP CRISPR Knockout Consensus Signatures
Description: peroxiredoxin 1. This gene encodes a member of the peroxiredoxin family of antioxidant enzymes, which reduce hydrogen peroxide and alkyl hydroperoxides. The encoded protein may play an antioxidant protective role in cells, and may contribute to the antiviral activity of CD8(+) T-cells. This protein may have a proliferative effect and play a role in cancer development or progression. Four transcript variants encoding the same protein have been identified for this gene. [provided by RefSeq, Jan 2011] (NCBI Entrez Gene Database, 5052)
Link: https://ncbi.nlm.nih.gov/gene/5052
Set type: gene perturbation
Association: gene-gene associations by differential expression of gene A following perturbation of gene B
Measurement: gene expression by L1000 assay

Increased expression (250):
JPT1 HPGD EIF5A NUP85 FABP7 CAMK2N1 LGALS1 NCK1 KRT19 CD9 LPAR6 ACTA2 FDX1 HACD3 SCP2 DHRS2 FEZ1 ME2 MDFIC HSPA8 IL32 EAPP NHERF1 KLRB1 PON3
CTSS CITED2 XIC CCNB2 ADIRF MAL ELAVL1 RGCC NEDD9 CASP10 DAZAP2 ATP5PD EVI2A ADH1B CD3D LYZ GNAS NDFIP1 CYP1A1 DCXR TIAM1 LPXN ITM2A RAC2 NNT
HSPE1 SGPP1 CCNA2 CAPG HHEX CXCL13 BTG3 PCLAF RAB33A SELENOT SEPTIN6 ALDH1A1 ABHD6 CD99 BEX4 LRRN3 TNNT1 CYP4B1 TMEM14B KRT8 CLCA4 RAB4A MRPS7 MME DNASE1L3
GUSBP3 TFDP1 FOLR1 RARRES2 CENPX SRSF1 TRAM1 ID3 PRKAG2 SELENBP1 ITGAE ANXA2P2 S100A10 IFITM3 CANT1 TGIF1 CLCA1 GNLY CLEC2B MOCS2 BANK1 PEG3 NME4 CRIP1 IFT25
ADAMDEC1 PBK TOX GLUL CCND2 IFI27 ITGA6 FDXR KYNU MRPS16 DHRS9 TSPAN6 RSL24D1 SST PRPSAP1 PIGP GTF2A2 GPR171 RNH1 LSM1 TUT4 CAPN1 ETHE1 GLUD2 CD22
FST YWHAB RPS27L HSP90AA1 MRPL18 PGAM1 ASCL1 MT1E RHOH SYNGR2 CNOT8 SERPINF1 MGST3 TSPAN7 TGFBR2 ANXA2 PLA2G2A SSPN SPTSSA IL2RB PALLD PSMA6 PLSCR4 P2RX5 MMP11
MXRA7 SERPINA5 PMAIP1 IRF8 IL10RB NDUFAB1 HAUS4 RBBP4 FKBP1B CAV2 MAT2B TMEM100 LITAF SOSTDC1 PRNP PTGER4 ALCAM TMSB15A PLAU MAGEH1 CHI3L2 SKAP2 IFNGR1 ZNHIT3 UGT2B17
CBS PLPBP CLDN7 CHCHD2 TPM4 AKR1C1 GPX1 MED28 NDUFB2 CAPZA2 GOLT1B SGK1 ELAVL4 HBB EDN1 ELL2 ARHGAP15 JAM3 RCN2 CYC1 CNN3 HSPD1 CD2 WDR55 VPS72
SDHD DRC9 CLDND1 S100B ENDOD1 IL27RA AK5 TXN SELENOW NUBPL NAT1 BAALC UQCRC2 SIRPG ITK DMAC2L CCNB1 NOP10 MRPL13 PTPRN2 CRK CAV1 TMEM126B FXYD6 EGR2
B3GNT2 ARPC5 QPRT SNCA MRPL19 HLA-DMB LTB TFPI2 HS3ST1 DMD LDB2 KRT18 TUBB2B PHLDA1 MRPL58 HINT1 RER1 CERS2 CKS1B PIGR COMMD10 ADH1C CD59 CAVIN2 PSG5

Decreased expression (250):
E2F2, ITGB1BP1, MAP7, KRT14, SPP1, SPOCK1, ACSL1, PLAT, PAEP, MTCL1, C2CD5, PLEKHA5, KANK1, CRISPLD2, HSPA1A, VLDLR, RRBP1, DACH1, KDM3A, GARS1, PLCB4, MAP3K5, ASAP2, PAK6, ZBTB38,
ZBTB18, SPINK2, CHST15, NID2, GUCY1A1, PDE10A, PLXNC1, MCTP1, NAV2, FKBP10, ABCC4, IDE, SFN, JAG1, INSR, NEFH, KCNJ15, CFB, MGLL, MRPS2, PLAGL1, ADCY9, ZW10, PBX3, AHNAK2,
KDM5D, GPER1, NOTCH2, TKTL1, SERPINE2, TMEM158, NOTCH2NLA, IPO13, SHB, OVGP1, TMX4, SYNM, REEP1, CALML3, STK10, KANK2, TENM4, GALNT7, HMG20B, STK38, PDZRN3, ECPAS, NACC2, TLE4, INTS6,
CYCS, TNFAIP6, CA12, TBXA2R, MFSD12, COBL, DEGS1, UGDH, CD163, KLK11, RFTN1, TPD52, RIN2, EIF4G3, DNMBP, CKM, DUSP7, EREG, FGR, DST, TBL1X, PPL, SERPINB4, ZC3H11A, RBPMS,
CLGN, KBTBD11, PENK, KRT6A, GFPT2, SHLD2, TSPYL5, PLN, MITF, LTBP1, GALNT2, MAP3K4, BICC1, DDX42, RPS4Y1, KRT16, ENG, ROCK2, ANKRD11, TAP1, STIMATE, CDH3, CALB1, COQ8A, STK26,
DSC1, ABL1, WARS1, PTP4A3, KHDRBS3, GGCT, PLOD2, EFNB2, PLCB1, UBR4, BCR, SMTN, IMPA2, NNMT, KIAA0930, SVIL, TBC1D8, GATAD2A, SPRR1B, RCAN1, MPRIP, RBM34, PKP1, NUP50, BMI1,
KIF16B, KRT6B, PCDH9, RBBP6, MFAP3L, THY1, PDLIM3, HAL, NFKB2, AP3D1, PODXL, POLD2, DES, MBL2, CACNA2D3, ULK1, CELSR1, RANBP2, DEPTOR, CRISP3, GYG1, PMEPA1, ACSL3, AGTR1, PLXNA2,
KLF5, SH3BGRL, DSC2, PTPRE, PCP4, MYOF, PCOLCE2, RAD23B, ITGA7, MN1, LIMK2, QDPR, ACO2, GNA11, GTF3C1, NOTCH3, SERPINB5, SEC16A, MYBPC2, MTARC1, CDKN1B, DPEP1, PAK1, ABCC5, SYNE1,
ARG1, ADAM12, INTS8, PROM1, CXCL5, ZMYM2, ARHGAP1, FNDC3B, PDGFRL, CXCL3, PTHLH, WIPI2, CILP, RMND5A, DGS2, BTBD3, RPS6KC1, UNC13B, NRIP3, EIF1AY, TRIO, SRPK1, DIAPH2, GREM1, SUN1,
MUC5B, SORBS1, CHMP3, DNAJC7, ZCCHC14, JADE2, ATXN7, IGF2BP2, TOP2B, AMMECR1, EPHX3, CDC25B, ATP8A1, BRD2, ZMPSTE24, EIF3B, GPR88, SPAG1, TCN1, MMP7, LTF, TACSTD2, LORICRIN, SUCO, CLCN7
